Gene list: gata4_18812176_jejunum_tissue_lof_mouse_gpl1261_gds3486
Species: Mus musculus (genes given as human orthologs)
Database: Harmonizome dataset GEO Signatures of Differentially Expressed Genes for Transcription Factor Perturbations
Study: GDS3486
Link: http://www.ncbi.nlm.nih.gov/geo/query/acc.cgi?acc=GDS3486
Set type: transcription factor perturbation
Association: gene-transcription factor associations by differential expression of gene following perturbation of transcription factor
Measurement: gene expression by microarray

Increased expression (320):
MARCKS, RNF180, UBTD2, TSPAN1, FABP6, NANS, NIPAL4, MBOAT1, EMC7, AMPD3, SACK1E, LYPD4, MYLK2, NR1H4, RPAIN, SLC44A1, SARS1, EPB41L1, FLNB, DDAH1, SLC51B, TUBA4A, CCDC191, IDO1, CD9,
SUOX, SNX5, GFPT1, SPDEF, PPP2R1A, MFHAS1, CAMK2D, BDP1, SGSM3, GMDS, ABCG2, RHEB, TMIGD1, DENND10, BLMH, PAQR5, ARHGEF3, FERRY3, ST6GALNAC6, ZFX, CLDN2, CERS5, TLE3, MLPH, MRFAP1,
ANXA3, MYL12A, KDM7A, STOM, TRIM37, ITSN2, RNF152, CSNK1A1, BMPR2, FOXA1, ITGAV, PPP1R12A, SYT7, CEND1, MYLIP, HSPA13, KATNBL1, HOXB8, POF1B, PRPF38A, RTN4, MC2R, NR0B2, PSMD6, SYTL1,
CLIP3, PLLP, SLC51A, SLC60A1, NABP1, MARCHF3, SEM1, DUSP3, ATP2B1, TNPO2, SLC44A2, NIPSNAP2, ZNF800, NKAIN1, ERI1, ATRX, RNASE4, BHMT2, SLC26A2, PCSK2, ARID3B, SLC1A4, PLCD1, TANK, SIGMAR1,
AJM1, PRODH, KLHL2, MEGF9, SEPTIN6, IFNG, BRAF, SLC71A1, ENTR1, SPRY4, IER5, BAIAP2L1, PCNX4, CTTN, SH3BP4, HSD11B2, SLC2A1, KIF1B, CASP8, ITIH5, DRC4, IGF1, LPCAT4, CPNE8, UBL4A,
NARS1, DBF4, CREB3L4, GIPC1, KIAA0513, C1GALT1, KCTD10, STK3, ACSM2A, NLRX1, TXNIP, TST, MEF2D, PRKAA2, CTBS, GREB1, CLCA2, PPP2R1B, GP1BB, TCF12, EIF2S2, CLN8, EEIG2, USP14, TOR2A,
HAO2, FIG4, UPK1B, RBL1, MRPL1, CDC42SE1, NCOA1, CTNNAL1, SLC30A10, ANGPTL4, NUDT9, STAMBPL1, APLF, E2F5, PTPRK, PIR, ACKR4, PRSS23, SPTLC1, MTMR10, OLA1, RPS6KA3, IL7, FOXRED2, RAP2B,
RFFL, SMYD1, SCD5, EXOC5, LRRC42, TSPAN12, ENOX2, TNFRSF11A, DNMT3A, ARFGEF3, CLDN8, CPA5, ANAPC1, AGR2, CARS2, MRPL51, ITGB6, GNG10, PDE9A, ASAP1, ZNF326, NIPAL2, MLLT3, ANKRD39, CPD,
FGGY, CEACAM1, PTK6, ENOPH1, PHYHIP, PTPN2, ACLY, PUS10, EHF, DACT3, PINLYP, SLC10A2, XPO7, ELOVL1, NEDD4, ZBTB33, PAIP2, CCDC185, HTR2C, CCDC93, LELP1, SMOX, HACD2, APPL1, SLC25A17,
ALDH2, DYNC1LI2, ABI3, THUMPD3, TMEM117, SRPK2, MCTP2, CARD14, SUPT16H, KIFAP3, PECR, MED18, CTTNBP2NL, UTP11, EPB41L2, KRTAP10-4, RCN2, PDP1, ARPP19, CD55, MAL2, SLC36A4, TMTC3, SSR4, SH3RF3,
TNS2, SLC6A14, WARS1, BPHL, ISX, MED21, SOCS6, PSMD7, MRTFB, CANX, KPNA3, MAGEB3, RBFOX2, PHGR1, KLF12, NR2F2, STRN, ADK, PLXNA2, MRPL9, RETNLB, UBE2V2, ANKRD29, UBE2K, CCDC28B,
ADM, RABGEF1, TMEM252, AK4, ANKRD24, RPL13, GNPNAT1, HSPA4L, NEK1, PHACTR2, GNG12, SLC48A1, FADS2, BACH1, MYADM, HPD, METAP1, TRIM40, ACSM3, PFDN5, APCDD1, IGBP1, SUCLG2, TCEAL1, OBSL1,
CREB1, NPC2, UMPS, ARL1, ADAMTS2, STT3B, FUNDC2, BZW1, EIF2B1, HTRA1, RGMB, SVBP, SMC5, TP53I11, PRKAR1A, CXADR, RBBP4, AP3M2, MGAT4C, ENTPD4

Decreased expression (518):
AGPAT3 SLC36A1 SLC4A7 FGFR4 SFMBT1 SLC19A2 ECHDC3 CREB3L2 NCS1 FBLN1 ACSM5 NCBP3 SIRT5 GIP SLC46A1 SERBP1 AMBRA1 CXCL17 EHBP1 SMAD4 TMEM108 ANG PAPSS2 AFP CCK
GOLM2 HJURP GMEB2 TBCEL REG1A STC1 BAZ2B DNASE1 XYLB SPDYA ZC3H4 CCAR1 EIF4H CD81 ENPP3 SLC23A1 NRXN3 MRPS9 ARHGAP4 CYP2B6 CFAP20DC BTBD9 IRS2 RNF144B LYZ
REG1B GRM8 KLHL41 SPHK1 ADRA1A TRPA1 MBL2 CD36 BRI3BP RRAGD MACF1 CHPT1 BBOX1 ATXN2 COL4A6 SCRN1 IFNLR1 COTL1 LCT RNASE1 PDXK FADS1 AADAC CLASRP GPR155
LRRC36 F5 CTSO SLC35E1 PABIR1 SRRM1 VKORC1L1 DDI2 NDST1 QSOX1 SLC35F1 DACH1 PRDM16 SAMHD1 ETV6 ANGPT4 FOXJ3 SPAG5 MAP3K1 MS4A10 METTL13 DKK4 CHMP7 FABP1 ENHO
OXNAD1 XIST GPATCH2 UBQLN4 SZT2 PKMYT1 WDFY2 HBP1 ABCC6 UGT2B28 NRDC BIN1 ZNF616 C10orf105 TNRC6C C8G DNAJC6 CXCL14 TBC1D24 CASP6 DHFR FAM13A PPM1J TBC1D2B RNF20
ZC3H11A PTGR1 ZXDC CHD8 GSTM2 SF1 SIN3A SYT13 NFIB ZFP91 BIRC3 GDPD2 GPCPD1 EP400 SLC27A2 PTER TUBB2B PAPLN DNM3 FZD4 CPS1 STX17 AHSP PRXL2A SLN
NISCH HIRA SMPDL3B KLHL8 PRKG2 CSHL1 MRPL11 CYP2S1 ADH4 RCBTB1 TMCC1 ZFPM1 ZNF799 ANKRD28 SCLT1 PHF14 N4BP2L1 DLL1 ACE EFR3B CHD3 PRRX1 CYP27A1 AP1S3 SNX29
PPP1R42 ADRB1 ANKRD17 CIMAP1B TEX11 TOMM70 NECTIN1 ESRRG NFATC2 RASGRF2 CRP PIPOX NSG2 USP37 CYP4V2 AGBL4 PRIMPOL SSBP1 ANXA6 SCO2 IL20 RTN4RL1 RAPGEF1 AAK1 PAX3
RIGI TNRC6A NAPB PTPN3 ADORA2B EPHB4 RUFY3 CALU DHRS1 ELP2 PHOX2B ZBTB34 SLC25A45 ARL14 SNX27 PRICKLE2 TBC1D5 SMAD1 RETREG1 PLPP1 MOCS2 SGPL1 OGDH DYNLT2B PTPRG
CPEB3 GOSR2 CPOX AFMID TRMT1L DPP8 GSN USP24 IDE CRYGC TRIM8 CCDC66 MASP1 CACFD1 MFGE8 SLC5A11 PGA5 NUP107 UGT2A3 UBXN7 TRIM63 SOX4 SEC23IP HIP1R MORN1
VPS37A MRGPRE PMPCA PCOLCE TBC1D31 TREML2 AFF4 PAX9 GLE1 VMA21 AGBL3 DEFB4A GPATCH8 TMEM135 ARG2 SEMA3E OGT SELENOW TUBB3 LPGAT1 SGK3 VWCE EN2 CRCT1 DENND2B
SNX20 NAA11 CDADC1 RSPH3 GALNT2 CNPY1 PPM1K SLC5A12 KANK2 TMPRSS2 DNMT1 EIF2A TMEM263 WDR44 TRUB2 DERL1 BAHCC1 ACAT1 C19orf12 YIPF5 FANCG UTP25 HSPA14 ASAH2 SLC25A36
NQO2 RBP3 GGA3 KLF7 CIMIP2A SIDT1 GFOD1 IQGAP3 ATXN7L3B TIGD2 PGRMC2 CCL24 RBM4B PISD SLC16A10 SCN1A SLC35E3 SLC7A1 ENTPD7 CAPN15 WNK1 RASSF10 ARL15 HOXC9 AKT1
PCDH10 ME2 GCAT HDLBP TOX2 FNDC10 RETSAT SCAI GOLGA1 TMEM191C PPTC7 SAMD10 HOPX CMPK1 UGT2A2 MICAL1 COPG1 CUL9 MMD IGF2BP3 ZSWIM6 TREH RDH10 IFFO1 MTX3
MARK2 ECPAS LDHD ABCA5 INPP4A FBXW7 TMEM177 RGS12 FRAS1 RBBP6 MARCHF5 SLC7A8 PCSK4 SP5 NGDN FREM1 PALLD PER3 SLC25A28 P2RX3 LCMT2 USP20 MTMR4 WFS1 FMN2
POLR2E EXOSC8 KRT18 GLUL GARS1 PWP1 BPGM HS3ST1 CYTH3 SH3BGRL2 TIPE1 TTC39A LRRC27 RNPS1 SELENOM CAPZA1 PDIA6 PRKAB1 INPP5K MS4A2 CYP20A1 HSPA12A MAP3K7 B4GALT1 TC2N
REG3G NONO FAM174A CETN3 SDF2L1 LAPTM4B URGCP IFT27 POMC CD38 TMEM69 MMAB MRPL50 PABPC1 LIMS1 CD2AP AGPAT2 CSN1S1 SLC25A20 ACTR3 SEPTIN8 PLA2G10 BTF3L4 MBTD1 IFI16
MBP NTS PHF20 XRN2 SFT2D2 MOSPD2 FHAD1 NOSTRIN FANCA SPTBN1 TRAPPC13 ARHGAP5 PKP2 ZNF467 HSF2BP MAP7D2 PRELID2 EIF3C UBLCP1 SLC35A1 QDPR GALNT3 GYPA SLAMF6 XK
TMSB4X HOXB6 RNASEL PTGER4 SGK2 SLC44A4 SLC5A8 ZWINT NIPAL1 PDZK1IP1 EIF3M SMIM3 MIPOL1 TTC39B SCT PLEKHA2 SERPINB9 MECR MRPL20 FANK1 RPS24 MLST8 POLR2F YBX1 NCK1
SLC52A3 SLCO2A1 CXCL3 GDPD1 KCTD5 NPL DDX39B HSP90B1 TTC5 H2BC6 LBP GALNT4 P2RY2 KRT7 EREG NCAPG GLIPR2 FGF17 SLC39A1 TLR2 CA12 EIF3E TCEAL8 SNX1 SPAST
MIMS1 SLC30A1 PLCE1 KALRN PPP1R7 SKP1 BCL2L15 ELOVL5 NFASC CDKN1A AKAP19 SLC9D1 PREPL ZNF559-ZNF177 YWHAE MYO1B SLC39A6 GAREM1
